# CPC017 A375 6H-jnj 10191584 maleate-10.0

Organism: Homo sapiens
Source: Enrichr library LINCS L1000 Chem Pert
Set type: genes differentially expressed after treatment with a drug or compound
Resource: https://clue.io/

Up-regulated or higher (62):
ABCF2, ADM, AICDA, ALDOB, ANKRD36BP2, APIP, APOC4, APOOL, ARL6IP4, ARRB2, ASGR2, ASRGL1, ATP6V0E1, AURKA, B4GALT4, BCL2, BCR, BLK, BRCA2, BTF3, CACNB2, CAP2, CAPNS1, CAPRIN1, CDH2,
CDH4, CENPM, CEP57, CIB2, COL6A2, COPS7B, COPS8, CROCC, CYP2A6, CYP2A7, DBP, DKC1, DPT, EGOT, FCER1G, HCG4, HEY1, HMBS, IL13RA1, IMPDH1, KAZN, KIF14, LMO4, MAPKBP1, MMP1,
NPR1, NPR2, PCDHGA11, PTPN21, QTGAL, RAB27A, RAB3GAP1, RSU1, STAT1, STX1A, TWF2, ZNF586

Down-regulated or lower (83):
- TANC2 (tetratricopeptide repeat, ankyrin repeat and coiled-coil containing 2)
- PLSCR4 (phospholipid scramblase 4)
- EIF4B (eukaryotic translation initiation factor 4B)
- DCAF11 (DDB1 and CUL4 associated factor 11)
- AAK1 (AP2 associated kinase 1)
- IL16 (interleukin 16)
- PLSCR1 (phospholipid scramblase 1)
- CYP1A2 (cytochrome P450 family 1 subfamily A member 2)
- EPOR (erythropoietin receptor)
- CSF2RA (colony stimulating factor 2 receptor subunit alpha)
- TG (thyroglobulin)
- KCNJ12 (potassium inwardly rectifying channel subfamily J member 12)
- DNTTIP2 (deoxynucleotidyltransferase terminal interacting protein 2)
- OGT (O-linked N-acetylglucosamine (GlcNAc) transferase)
- PCMT1 (protein-L-isoaspartate (D-aspartate) O-methyltransferase)
- ANAPC5 (anaphase promoting complex subunit 5)
- TERF2IP (TERF2 interacting protein)
- HTR5A (5-hydroxytryptamine receptor 5A)
- ITGA4 (integrin subunit alpha 4)
- ANGPT2 (angiopoietin 2)
- SLCO5A1 (solute carrier organic anion transporter family member 5A1)
- PAFAH1B3 (platelet activating factor acetylhydrolase 1b catalytic subunit 3)
- MYO1F (myosin IF)
- MT1G (metallothionein 1G)
- TNFAIP8 (TNF alpha induced protein 8)
- MEIS3P1 (Meis homeobox 3 pseudogene 1)
- EIF2B3 (eukaryotic translation initiation factor 2B subunit gamma)
- LDHC (lactate dehydrogenase C)
- SLC29A1 (solute carrier family 29 member 1 (Augustine blood group))
- GAS2 (growth arrest specific 2)
- CREBBP (CREB binding lysine acetyltransferase)
- DTNA (dystrobrevin alpha)
- CILP (cartilage intermediate layer protein)
- BTD (biotinidase)
- NRIP3 (nuclear receptor interacting protein 3)
- CFLAR (CASP8 and FADD like apoptosis regulator)
- NBR1 (NBR1 autophagy cargo receptor)
- CDK10 (cyclin dependent kinase 10)
- CNMD (chondromodulin)
- TALDO1 (transaldolase 1)
- YRDC (yrdC N6-threonylcarbamoyltransferase domain containing)
- GOLGA2 (golgin A2)
- PRKCI (protein kinase C iota)
- TCOF1 (treacle ribosome biogenesis factor 1)
- STK39 (serine/threonine kinase 39)
- CORO1A (coronin 1A)
- CHST3 (carbohydrate sulfotransferase 3)
- CAST (calpastatin)
- BGN (biglycan)
- BBS4 (Bardet-Biedl syndrome 4)
- PLSCR2 (phospholipid scramblase 2)
- TMC5 (transmembrane channel like 5)
- SLC30A10 (solute carrier family 30 member 10)
- NRIP2 (nuclear receptor interacting protein 2)
- FBXO24 (F-box protein 24)
- ASXL2 (ASXL transcriptional regulator 2)
- AGTR2 (angiotensin II receptor type 2)
- AGTR1 (angiotensin II receptor type 1)
- ABCE1 (ATP binding cassette subfamily E member 1)
- NCR3 (natural cytotoxicity triggering receptor 3)
- MTMR7 (myotubularin related protein 7)
- GRK6 (G protein-coupled receptor kinase 6)
- PPP1R14B (protein phosphatase 1 regulatory inhibitor subunit 14B)
- DNASE1L1 (deoxyribonuclease 1 like 1)
- ECEL1 (endothelin converting enzyme like 1)
- TLE6 (TLE family member 6, subcortical maternal complex member)
- ITCH (itchy E3 ubiquitin protein ligase)
- NOX4 (NADPH oxidase 4)
- HAVCR1 (hepatitis A virus cellular receptor 1)
- MAP2K2 (mitogen-activated protein kinase kinase 2)
- RNASEH2A (ribonuclease H2 subunit A)
- C6orf62 (chromosome 6 open reading frame 62)
- BNC2 (basonuclin zinc finger protein 2)
- COPS8 (COP9 signalosome subunit 8)
- WSB1 (WD repeat and SOCS box containing 1)
- ARHGEF2 (Rho/Rac guanine nucleotide exchange factor 2)
- HUNK (hormonally up-regulated Neu-associated kinase)
- DIPK2B (divergent protein kinase domain 2B)
- CD27 (CD27 molecule)
- AMDHD2 (amidohydrolase domain containing 2)
- SLC38A7 (solute carrier family 38 member 7)
- NUBP2 (NUBP iron-sulfur cluster assembly factor 2, cytosolic)
- CALU (calumenin)
